# CPC011 A375 6H-cytarabine-10.0

Organism: Homo sapiens
Source: Enrichr library LINCS L1000 Chem Pert
Set type: genes differentially expressed after treatment with a drug or compound
Resource: https://clue.io/

Up-regulated or higher (74):
ADCY2, ADRB3, AKAP13, ALDH3A2, ANK2, ANXA11, APMAP, APOOL, ARHGAP35, ASAH1, ATP2B3, BAHCC1, BCLAF1, BFAR, C6orf62, CD84, CDC14B, CENPN, CENPS, CHCHD7, CHRNG, CUL9, CXCR3, CYP2W1, DDB2,
DENND2D, DGCR6L, DPM3, DR1, ENPP1, G6PC2, GBE1, GRM5, GUF1, GYG2, HLA-DRA, HNF4A, HNRNPA3, HNRNPF, ITGB3, KAT7, KHDRBS3, KRT5, LILRB3, LINC00115, MOCS2, MRPL24, NEU2, NPAS1, NR2F6,
NRG1, NUDT7, P2RY14, P2RY2, PMVK, PNLIPRP2, PRY, PTPRF, PTPRJ, PUM2, RAP2A, RARB, RBCK1, REX1BD, RRP1B, SEC61A2, SNTB2, TANC2, TCP10L3, TG, TMEM230, TNFRSF25, UTP14A, ZNF821

Down-regulated or lower (44):
ABHD6, AP3S2, ARFGAP1, ARHGAP33, ASPN, ATN1, CAPRIN1, CCL5, CDK10, CDKN1A, CFAP68, CNIH1, CTF1, CUL4B, DAXX, DENR, DRAP1, ECEL1, ENOPH1, EZR, FAT1, GALR2, GRB10, HBB, IGHM,
JAG2, LRP10, LSR, MPC1, MRM2, MTF2, NCOA3, OXCT1, PAFAH1B3, PIK3C2B, PPP2R5B, PTPRK, PWP1, RAB31, RELB, TDRD3, TP53BP2, TRPM3, ZNF10
